Organism: Homo sapiens
Source: Enrichr library Sciplex Drug Perturbation Signatures 2025
Set type: genes differentially expressed after treatment with a drug or compound
Resource: https://jaspar.elixir.no/

Up-regulated or higher (498):
MED27, TBL1X, WDSUB1, SMARCC1, WDR12, CDC42SE2, PTBP1, NUDT19, IPO5, SRRM2, METAP2, ANKRD44, NELFE, HSPA5, PCCB, MAN2A1, TMEM135, SMURF2, CDC42BPA, CYB5B, LEMD2, PMEPA1, WNK4, SSX1, TASP1,
SORCS1, RUNX1, SSH2, FLNA, HDAC6, MINK1, DDX10, RSBN1L, RAP1B, LOC112694756, GATAD2A, SNX25, PSMD2, HOOK2, AFTPH, FAM193B, SUSD1, RAI14, GOLGA2, KIF3B, SCMH1, GPC5, LAPTM4B, ENOX2, CDK6,
TWSG1, INVS, PRKN, PHKB, MAP4K3, OTUD5, SPCS3, MCM6, MCMBP, WWOX, CTDNEP1, STAG2, GMDS, NAPG, CDKAL1, ACVR1, RTN4, DCAF16, KAT6A, EPB41L2, RPL14, FLNB, URB1, ZNRF1, CUX1,
TECPR1, PDLIM5, RPL23A, TAX1BP1, HNRNPK, USP42, FUT8, HECTD4, IARS1, KIF18A, SLC5A3, DMXL2, CHD4, PSMA1, SDCCAG8, ACTR2, OAZ1, MKI67, EYS, AHCY, TOMM70, CALU, ZMIZ1, KIF14, RPS3,
ADAMTS14, PPP1R14B, ASXL1, SLC25A2, EZR, EPC1, DDX56, VWDE, RBFOX2, AFDN, ZHX3, MARCHF6, PCNX4, MDN1, CPEB3, ABCC1, BCL2L13, FOXJ3, ATP1A4, PCM1, ADD1, HIPK2, MYO19, YY1AP1, RAB11FIP1,
CNTNAP2, CENPP, HDAC4, SPC25, NUDC, ASAP1, NUCKS1, BMPR2, FBXO34, UPF2, CCT7, CLIP2, ABO, ATAD2, TCF12, MTHFR, LSR, OS9, PSMB3, RPS11, GAD1, USP15, CNKSR3, RNGTT, IFNAR1,
GCLM, IMMP2L, RPL11, TBL1XR1, DPP9, NMU, HNRNPH1, RNPS1, G2E3, RREB1, ATP11A, PDS5A, NSD2, MIMS1, MPHOSPH9, AFF1, PMS1, SFTPA2, PLA2G12A, VPS13D, PDCD6IP, NCAPH2, ABCA8, TOX4, HACE1,
NFIA, NFATC3, NAA15, ADAM17, SLC6A6, ZRANB3, TRRAP, PRIM2, RICTOR, SCN9A, KIF13A, AGAP1, YTHDF3, PUM2, KIF21A, ABL1, BSG, MCU, SELENOI, CNOT6, HMBS, EPB41, ZKSCAN1, YIF1B, EXTL2,
GDI2, CTCFL, TMEM108, MYH10, AUP1, CLIC4, SMAD2, SMG7, COX4I1, PKN3, STK40, TFRC, PLCL1, PKN1, SRSF4, CFAP161, MINDY3, SCAND3, NEBL, ITFG1, ZNF609, NACA, RPL9, STING1, SAMSN1,
METTL4, SPTBN1, NR3C1, NFAT5, FBXL20, YDJC, KDELR1, HIC2, EXOC3L2, GPR158, HFM1, WIPI1, CTTN, MARCHF7, PBK, PRPF40A, RAB10, PTBP3, U2AF2, JAK1, SNRNP200, CDK19, IQGAP2, TCF7L2, PARD3,
OXCT1, ENO1, HBS1L, TES, RPL36A, RPLP1, PRPSAP1, GALM, SLC7A5, DPP8, GLYAT, ARHGAP5, SERPINB6, ZNF655, LUC7L, ARHGDIA, UBTF, CPQ, DIDO1, METAP1D, BRD4, LONP2, CA8, NIPAL3, PICALM,
PIK3CA, LYSMD3, RAD21, BPTF, DOCK9, AHCTF1, EPS15, ATG7, ABCB7, KIF2A, RPL15, ARID1B, SLC25A16, ULK4, FAM13A, DCP2, EZH2, MAP3K20, YWHAE, SUCLG1, KMT2A, KMT2E, MTDH, LEPROT, MRPL14,
FBXW7, FUS, MTPN, PRKDC, OPA3, EIF3K, TRIR, IQGAP1, ADGRV1, RESF1, OSGEP, PPP3CB, NBAS, MARCHF1, LYN, PARD3B, MACO1, COMMD1, CD53, SLC3A2, PROC, ZER1, DRC8, CENPF, PPIA,
DNAH14, DLK1, RBM5, LMAN2, F8, IGFBP4, LETMD1, SMIM44, FASN, WTAP, WAPL, ADGRB3, BTAF1, DOCK7, PPM1E, TIMELESS, NCAPG2, DHRS3, TBC1D5, CSNK1D, PFN1, DIAPH1, RNF24, RPL35, PSMB7,
PIGM, TULP4, TPI1, REV1, GPS2, FRYL, MMS22L, REV3L, EIF2B1, HERC2, MICU1, ARHGEF2, CAB39, RHAG, HS2ST1, MBNL2, AFG2A, ARFGEF1, MTMR3, MAN1A2, VIM, RPS8, PPP6R1, ASXL2, NOC2L,
CLYBL, SACS, UGGT1, YWHAG, GFOD1, HP1BP3, RNF115, NFIB, TBC1D31, KDM6A, DLGAP4, PTPRB, ACD, SNX29, INSIG1, SPG11, ERGIC2, RSRC1, IQSEC2, UFL1, CTSD, LDHA, UBE3C, DIAPH3, BICD1,
FOXP1, SLC30A8, DEK, BRD10, STIL, LIMA1, TAB2, NR2F2, NDUFC2, NR6A1, ZCCHC2, ARHGEF3, VRK1, RAB1A, RCSD1, ITGA5, ASPM, USP34, GOLT1A, TUSC3, TPR, PHIP, CARM1, ARHGAP18, GALNT10,
KMT2C, SFMBT2, IBTK, TOP1, RPS19, POM121, RPS4X, SMARCAD1, DNAJC21, NUP160, PCSK6, NCAPG, DOP1A, AGO1, PABPC1, DMD, GNB1, MAST2, EEF1D, ESRRA, WBP11, RPS6, RBM6, FBXO11, NALF1,
UBE2L3, FHIP2B, DARS1, GALNT5, PTPRC, TP53BP2, SMG5, NIPA1, PGPEP1, RDH10, ZNF451, TLK1, LPCAT3, URB2, CBFA2T3, NIPBL, ZMYM2, BCLAF1, CHD9, ACTG1, ETFA, CELF2, SUGP2, PRIMPOL, LDLR,
NOL10, LTAP1, MAPK6, POC5, CAPZA1, HADHA, CENPB, NUP35, VPS45, RPL18A, MYO9B, HUWE1, NUP205, KDM4C, MAP4, DNM2, BRIP1, MAPK14, BIVM, CD63, LDHB, SLC44A5, GOLIM4

Down-regulated or lower (500):
AAK1, ABCC4, ABHD12, ABHD3, ABL2, ACACA, ACAP2, ACBD6, ACSM3, ADAM10, ADAR, ADIPOR2, AFG3L2, AGAP3, AGAP6, AGO3, AGPAT4, AIG1, AK1, AK2, AKIRIN1, ALDH1A2, ANKRD11, ANKRD17, ANKS1A,
ANO10, AOPEP, APPBP2, APTX, ARF1, ARHGAP11B, ARHGAP12, ARHGAP21, ARHGAP24, ARHGAP6, ARHGEF12, ARHGEF7, ARID3A, ARIH1, ARL15, ARL5A, ARRB1, ASCC2, ATAD2B, ATAD3A, ATAD5, ATP5MC2, ATP6V1G1, ATXN2, BABAM2,
BAG6, BAIAP2L1, BARD1, BAZ1A, BCAS3, BCAT1, BCL2L12, BCL2L2-PABPN1, BIRC6, BLTP3A, BMP2K, BRD3, BRI3BP, CALN1, CAMK2G, CAPZB, CARD11, CASS4, CBR4, CCAR1, CCDC138, CCDC57, CCND3, CCNI, CCNY,
CCSER2, CD46, CDC14A, CDC42BPB, CDK12, CDR2, CDYL, CENPU, CEP170, CEP295, CEP83, CFLAR, CHEK2, CHORDC1, CKB, CLINT1, CMPK1, CMTM4, CNOT1, CNOT10, COG5, COLGALT2, COPS2, CORO2A, CPEB4,
CPED1, CREBBP, CRK, CRKL, CSE1L, CTBP2, CTNNB1, CYTH3, DAD1, DBT, DCAF6, DDI2, DDX50, DENND1A, DHDDS, DHX36, DIP2B, DLG1, DNAJC5, DNAJC6, DNAJC9, DNMT3B, DOCK11, DTNBP1, DYNC1H1,
EEA1, EIF2S3, EIF3E, EIF3M, EIF4EBP2, EIF4G1, EIPR1, ELOF1, ELOVL5, ELOVL6, EML4, EPRS1, ERI3, ETNK1, EXD3, EXOC4, FAF1, FAM13B, FAM20B, FAM222B, FANCD2, FASTKD1, FBXL13, FBXO42, FDPS,
FGF13, FKBP15, FKBP5, FLT1, FNBP4, FNDC3B, FOXK1, FOXK2, FRS2, FZR1, G3BP1, GABRE, GAN, GATAD2B, GCC2, GDA, GFPT1, GIGYF2, GLG1, GNA12, GNAQ, GNGT1, GOLGB1, GOLM2, GPHRA,
GPN3, GPR107, GRB2, GSR, GTPBP10, GYS1, H4C8, HBE1, HBZ, HEATR5A, HELZ, HERC4, HMGA1, HNRNPA3, HOXB3, HPCAL1, HSP90B1, HSPA9, HSPH1, HYCC1, HYCC2, IFT88, IGF2BP2, ILRUN, ISG20L2,
ITPR1, KANSL1, KARS1, KAT6B, KCNK5, KDM2A, KIAA1958, KPNA4, KPNB1, KTN1, LARP4, LBR, LCLAT1, LCORL, LDB2, LETM1, LIMS1, LLGL2, LMBR1, LRBA, LRCH3, LRIF1, LRRC41, LTBP1, LTBP4,
MACF1, MAN1A1, MAP3K14, MAP3K4, MAP3K5, MAPDA, MAPRE2, MARCHF3, MARK3, MAU2, MBD4, MBD5, MBNL1, MCM10, MCPH1, MECP2, MED13, MEF2C, MIA3, MICAL2, MSH3, MTERF1, MTG2, MTHFD1L, MTREX,
MVD, MYO1D, NAA50, NAP1L1, NBEAL1, NCOA3, NCOR1, NDUFB7, NEK1, NEK7, NFATC2IP, NGLY1, NLN, NOL7, NPM1, NPRL3, NT5C3A, NUMB, NUP133, NUP210, NUP214, OCIAD1, ORC3, OSBPL9, P2RX1,
P4HA1, P4HB, PAFAH1B1, PAN3, PANK2, PBRM1, PCMT1, PCYT1A, PDCD10, PDE4D, PFDN2, PGK1, PHACTR4, PHLPP1, PI4KA, PIBF1, PIGN, PIGU, PITPNA, PKN2, PKP4, PLCD1, PLEKHA5, PLEKHB2, PNISR,
POLA1, POLR1A, POLR2A, POU2F1, PPM1F, PPP1R2, PPP2R2A, PPP2R2D, PPP6C, PRDX4, PRKCA, PRKRIP1, PRMT3, PRMT5, PRRC2B, PSMA3, PSMC5, PSMD14, PTBP2, PTMA, PTPN12, PTPRA, R3HDM1, RAB28, RABEP1,
RABEP2, RABEPK, RACK1, RAD9A, RALGAPB, RANBP9, RASA2, RBBP4, RBL1, RBM26, RBM39, RBMX, RC3H1, RHBDD2, RHD, RHOBTB3, RHOT1, RIPOR3, RLF, RNASE3, RNF138, RNF157, RPL28, RPL31, RPL34,
RPL37, RPLP2, RPS12, RPS23, RPS5, RSL1D1, RUFY1, SACK1A, SATB2, SCAF4, SCARB1, SCLT1, SEC62, SEMA3C, SENP5, SERINC3, SFSWAP, SFT2D1, SFXN5, SGMS1, SHLD2, SIK3, SIL1, SIPA1L3, SLC20A2,
SLC23A1, SLC25A13, SLC25A21, SLC35D4, SLC9A1, SLCO2B1, SLF2, SLMAP, SLTM, SMAD3, SMAP1, SMC1A, SMC3, SMCHD1, SND1, SNTB2, SNX14, SORBS1, SOS1, SPPL3, SPRED2, SQSTM1, SREBF2, SRPK1, SSR1,
SSR4, STAT5A, STK24, STMN1, STRBP, STRN3, STXBP5, TAF15, TANC2, TANGO2, TANGO6, TAOK3, TASOR2, TBC1D22B, TBCD, TEAD1, TET1, TGFB1, TGOLN2, THSD4, TIAM2, TIMM50, TIMP1, TJP1, TMBIM6,
TMC6, TMCC1, TMED3, TMEM131L, TMEM165, TMEM245, TMEM39A, TMEM59, TNKS, TNPO2, TNPO3, TOM1L1, TPM3, TPST2, TRAPPC8, TRIM24, TRIT1, TRPC4AP, TSC22D2, TTI1, TUBA1B, TYW1, UBA2, UBAC2, UBAP2,
UBE2H, UBE3D, UBE4B, UBN2, UBR1, UBR3, UBR4, UBR5, UFD1, UGCG, UGGT2, UNC13B, UNC13D, USO1, USP20, USP9X, VCL, VCPIP1, VDAC1, VEZT, VKORC1L1, VPS35, WDR41, WDR44, WWC2,
XRCC5, YES1, YWHAZ, ZBTB43, ZC3H7A, ZC3HC1, ZCCHC10, ZCCHC7, ZDHHC20, ZFAND3, ZMYM5, ZMYND8, ZNF121, ZNF148, ZNF207, ZNF260, ZNF398, ZNF407, ZNF431, ZNF518A, ZNF562, ZNF611, ZNF638, ZNF789, ZNF83

Set: K562 GANDOTINIB 10NM 24H
